# CPC017 MCF7 6H-fccp-10.0

Organism: Homo sapiens
Source: Enrichr library LINCS L1000 Chem Pert
Set type: genes differentially expressed after treatment with a drug or compound
Resource: https://clue.io/

Up-regulated or higher (53):
FAM149B1 DECR2 ASRGL1 CLTA DBP NOTCH1 CPD ODR4 GAPDH SMNDC1 CEP76 FBXO9 GPR22 INHBE RAC2 CHRNG CCR9 FAIM NR3C1 SORBS3 ERLIN1 FDFT1 HEMK1 ACTG1 GRID2
JUN CDHR1 CCND2 TRIM13 CIZ1 ITPR1 EI24 CDH3 AMDHD2 TLCD3A HSPG2 AMACR BHLHE40 PLCE1 ADH5 C5 PTK2B SNCA APOE C2CD5 DHX38 KLF9 PRDM16 HSD17B11 PAX4
POU3F2 FOXC2 FBXL12

Down-regulated or lower (17):
- COPB2 (coat protein complex I subunit beta 2)
- BAD (BCL2 associated agonist of cell death)
- ASAP3 (ArfGAP with SH3 domain, ankyrin repeat and PH domain 3)
- RBKS (ribokinase)
- CADM4 (cell adhesion molecule 4)
- HNRNPL (heterogeneous nuclear ribonucleoprotein L)
- NR0B1 (nuclear receptor subfamily 0 group B member 1)
- DNAJC1 (DnaJ heat shock protein family (Hsp40) member C1)
- TUBB6 (tubulin beta 6 class V)
- NR0B2 (nuclear receptor subfamily 0 group B member 2)
- CORO1A (coronin 1A)
- FKBP4 (FKBP prolyl isomerase 4)
- KLHL21 (kelch like family member 21)
- ARID1A (AT-rich interaction domain 1A)
- DLK2 (delta like non-canonical Notch ligand 2)
- TAF7L (TATA-box binding protein associated factor 7 like)
- ATP8B4 (ATPase phospholipid transporting 8B4 (putative))
